# Ddit3 knock-out (treated with 2 ug/ml tunicamycin for 8 hours) mouse GSE2082 sample 1388

Organism: Mus musculus
Source: Enrichr library Gene Perturbations from GEO
Set type: genes differentially expressed after knockdown, knockout, mutation or overexpression of the named gene
Resource: http://www.ncbi.nlm.nih.gov/geo/

Up-regulated or higher (320):
Inhba, H2-D1, Ptpn9, Stx5a, Spsb1, Dync1h1, Ckb, Rbpms, Akirin2, Has2, Efnb2, Map7d1, Tmem131, Herpud1, Ak1, F3, Gmppb, Sparc, Rassf1, Tagln2, Cstb, Cavin1, Ilk, Cox17, Mprip,
Phldb2, Trim59, Ccn1, Cd164, Psph, Id3, Tln1, Pla2g4a, Fermt2, Ext1, Calu, Cnih1, Carhsp1, Ltbp1, Slc7a5, Dipk2a, S100a11, Tll1, Ifitm3, Timp1, Tom1, Hk2, Rtn4, Erdr1x, Psma3,
Scd2, Serpine1, Eng, Smad7, Pdcl3, Maea, Tubb3-ps1, Cnot12, Ctsd, Fstl1, Akap12, Gng5, Arln, Rnaset2a, Klhl9, Zfp703, Ndfip1, Mdfic, Myadm, Tpm1, Strap, Tsc22d1, Mbnl1, Ell2, Tmsb10,
Pawr, Tmem14c, Rasl11b, Nipsnap2, Grem2, Acot9, Chd4, Cd200, Col5a2, Gaa, Prrc1, Smad1, Ddit4, Ivns1abp, Col4a2, Inpp5a, Mtch1, Slc20a1, Serpinf1, Litaf, Tceal9, Klf6, Ywhaz, Cdkn2b, H1f0,
H3f3b, Map6, Nptn, Kdelr3, Vps4a, F2r, Fbln2, Fpgs, Cd63, Sptan1, Gpx3, Emp1, Sun2, Mmp14, Psmc6, Golim4, Tfpi2, Slc1a4, Pisd, Serpinb2, Pdia3, Zfpm1, Foxc2, Vegfa, GM20341,
Sf3a2, Tgfb1i1, Tspo, Actg1, Myo1d, Amotl2, Tuba1a, Arpc2, Slc7a3, Xbp1, Pdia5, Vapa, Snhg1, Ywhah, Fhl2, Tnc, Basp1, Mmp9, Ier2, Sphk1, Csrp2, Plk3, Rin2, Sox11, Bhlhe40,
Gys1, Psmd8, Tsku, Ncor2, H2bc4, Oga, Ugcg, Lima1, Fzd2, Itgb1, Vamp5, Rnf181, Ube2r2, Ccdc6, Thap12, Ccn2, Noct, Gabarap, Ank, Acta2, Hbegf, Clic1, Tgfb1, Rnf149, Anxa1,
Rps11, Rflnb, Golph3, Arglu1, Ctsl, Atp6v1g1, Dnaaf10, Tbc1d1, Tagln, Flnb, Lamp1, Sprr2k, Calm1, Ccl7, Cavin3, Atf4, Cebpb, Maged2, Vcl, Pck2, Sptbn1, Dcn, Lrrc8a, Actn1, Mdm2,
Rasa4, Ncam1, Ltbp2, Ndufc1, Cnn2, Ccn4, Ptgs2, Jup, Rell1, Coro1c, Tubb3, Rbms1, Gpr137b, Marchf5, Ctla2a, Ahnak, Zfr, Thy1, Cmpk1, H2-Q7, Arfgap3, Nek7, Egr2, Dynll1, Thbs1,
Sec13, Timp3, Arhgdia, Eif4a2, Ctnnb1, Itga5, Mgll, Shisa5, Col5a1, Marcksl1, Rars1, Actg2, Prss23, Uchl1, Ndel1, Furin, Gnb2, Rbp1, Gnai2, Gadd45g, Ptms, Ppp1r18, Flot1, Col1a1, Asns,
Klc1, B4galt1, Rabac1, Azin1, Csrp1, Ugdh, Bag3, Sprr2e, Chuk, Clic4, Col7a1, Ly6c1, Cdkn1a, Fgfr1, Phlda1, Cnn1, Snai2, Ric8a, Nisch, Rrbp1, Lmo4, S100a10, Plp2, Ndufs5, Cacul1,
Ice1, Kdelr2, Rnf19b, Ldlr, Atp6v0d1, Gcsh, Cars1, Tubb2a, Postn, H1f2, Bmp1, Myh9, Midn, Wsb2, Atp6v1d, Cnn3, Mthfd2, Lox, Col8a1, Rhob, Gng11, Nfkb1, Smad4, Pkd2, Maged1,
Tgfb3, Eif1, Tuba1c, Bdnf, Ap3d1, Fyn, Fbn1, Hif1a, Jund, Gadd45b, Arl14ep, Lasp1, Ankrd1, Esyt1, Snx3, Prmt2ip, Tubb6, Tpp1, Dap, Col4a1

Down-regulated or lower (280):
U2af1, Hsph1, Sqstm1, Arl6ip5, Nap1l1, Mthfs, Rpl13a, Wars1, Tmem160, Ppia, Ube2s, Nutf2, Cap1, Col6a1, Rplp1, Uqcrq, Sumo3, Atp5if1, Gadd45a, Trib3, Procr, Cct7, Rpl7a, Nhp2, Colgalt1,
Saa3, Pum3, Rps19, Bzw2, Srsf2, Atp5c1-ps, Twist2, Hspe1, Mrpl24, Tgif1, Tmem230, Rpl6, Rps6, Pcbp2, Cxcl1, Uqcrh, Bsg, Rpl41, Ets2, Ybx1, Rps26, Prdx1, Serpinb6a, Dscaml1, Psat1,
Arl6ip1, Tcea1, Uba2, Rps27a, Tmed9, Eif3l, Sod3, Htra1, Trp53, Psma5, Anapc5, Pomp, Txnrd1, Cdk4, Rpl22l1, Ndufb5, Ghitm, Tkt, Bpgm, Saraf, Eif2s3x, Imp3, Rps23, Rpl8, Rpl7,
Cyb5r1, Col6a3, Cks1b, 2410002F23Rik, Lgals3, Rcc2, Jtb, Ero1a, Stbd1, Sel1l, Txn1, Gart, Pgam1, Slc25a39, Rack1, Ssr3, Eef1d, Laptm4a, Cdc20, Uck2, Sec61a1, Snrpd2, Gapdh, Acta1, Polr2f,
Cct3, Aco2, Lsm14a, Polr2g, Dynlt1a, Mmp3, Rpl13, Higd2a, Eif6, Arhgdib, Rps5, Psmb3, Abcf1, Pdia6, Tars1, Rpl27a, Ppp1r14b, Rpl23a, AI506816, Tomm5, Dnajc10, Ifrd2, Gnpnat1, LOC674800, Oat,
Eif4a3, Tmem97, Eif5, Rpl37, Rpl19, Chchd10, Psma4, Hmgn1, Sec61b, Pabpc1, Psma7, Rpl28, Cnbp, Ppa1, Glce, Erh, Emp2, Atp5po, Tbc1d15, Lsm7, Dnajc8, Ybx3, Ugt1a10, Sars1, Psmc2,
Gpi1, Park7, Srpra, Tnpo1, Lyz2, Stoml2, Rpl18, Gstp1, Selenoh, Thbs2, Aimp1, Rpl21, Amd2, Rps10, Eif2s1, Hspa9, Fth1, Mmp12, Znrd2, Nsa2, Oaz1-ps, Prnp, Tspan4, Gm15772, Lonp1,
Fgf7, Cxcl5, Sft2d1, Eif3g, Ddit3, Pno1, Ran, H2ax, Ppp1r15a, Tpi1, Mtm1, Rsl1d1, Sf3b6, Timm23, Nop10, Clta, Rps7, Bcat1, Ccnb2, Emg1, Psmd7, Tmem45a, Plin2, Hsp90aa1, Cops6,
Fkbp11, Adh5, Wfs1, Selenos, Impdh2, Ptx3, Etf1, Cd99, Ppp1cc, Ldha, H2ac6, Cox7c, Xpot, Hmox1, Mt2, Aifm1, Tspan31, Uqcr10, Npm1, Eno1b, Myc, Vcp, Jagn1, Parl, Mmp13,
Mrpl18, Cdr2l, Csf1, Ppid, Dstn, Hspa8, Aars1, Ahcy, Pdia4, Hint1, Dnttip2, Crabp1, Phb2, Snu13, Rpl27a-ps4, Col6a2, Nop16, Rpsa-ps10, Txn2, Gzmd, Wdr77, Atf5, Plac8, Ubc, Ndrg1,
Tomm70a, Stam, Rps28, Srm, Ier3, Gtpbp2, Gm11353, Pptc7, Rcl1, Btf3, Bud31, Mdh2, Rgs16, Lclat1, Nucleolin, Cog6, Fbl, Gsto1, Ddx21, Rpl34, Ccnd2, Anp32b, Nomo1, Scpep1, Prmt1,
Nop56, Vcam1, S100a4, U90926, Dynlrb1

Study: GSE2082
